# Analyses Rpmax Versus Rpmaxwt GSE138953 1

Organism: Mus musculus
Source: Enrichr library RNAseq Automatic GEO Signatures Mouse
Set type: genes differentially expressed between conditions of a GEO RNA-seq study

Up-regulated or higher (249):
5830417I10Rik, Abca3, Abcc5, Acsl5, Acvr1b, Adamts17, Adcy9, Ahnak, Aifm1, Akap1, Amigo1, Ano1, Ap1b1, Apba1, Arfgef3, Arhgef12, Arid5b, Arl10, Arrb1, Atf7, Atl3, Atm, Atp7a, BC048403, Bfsp1,
Btbd7, C3, Cacna1c, Cad, Capn1, Cbx3-ps6, Ccdc82, Ccdc92b, Cdc37l1, Cluh, Cpeb1, Cracr2a, Cyb5d1, Cyfip2, Cyp2r1, Dab2ip, Dag1, Dapk1, Dcaf7, Dctd, Dctn1, Ddr1, Derl3, Disp2, Dnmbp,
Dolk, Dph1, Ears2, Hlf, Fam120c, Fam177a2, Fasn, Fbxl20, Fkbp9, Flii, Foxk1, Foxo4, Furin, Gaa, Galnt2, Gid4, Gm10241, Gm14117, Gm14399, Gm15387, Gm16425, GM20425, Gm20431, GM20671, Gm26566,
Gm28036, Gm5835, Gm5874, Gm7816, Gng12, Gnptab, Gpam, Gpatch4, Gpc2, Gprin3, Hc, Hcn3, Heatr1, Heatr5b, Herc2, Hipk2, Hkdc1, Huwe1, Igsf9b, Inf2, Ipo4, Iqsec1, Jph1, Kcnj6, Kdm5c,
Khnyn, Kif13b, Kif16b, Klhl11, Lamc1, Lap3, Lcor, Lmbrd2, Lnpep, Lonrf3, Lrch4, Lrp2, Ly75, Lyst, Madd, Maged2, Man2a2, Mat2b, Mboat7, Mccc2, Mdn1, Mei1, Meiosin, Mettl1, Mga,
Mical2, Mink1, Mlxip, Mnt, Mrc2, Mrm1, Mthfd1, Mtr, Mybbp1a, Myo18a, Myo1c, Nhlrc1, Nln, Nme2, Noc3l, Nol6, Nomo1, Nrg2, Numa1, Nup58, Ogt, Pank1, Pcdhgb6, Pcdhgc3, Pcx,
Pdk2, Pdp2, Per2, Pex26, Pik3ip1, Pkn1, Plec, Plod2, Plod3, Plxna1, Polr1a, Polr3e, Ppp1r3e, Pprc1, Prkar2b, Prr19, Prrc2b, Ptges3-ps, Ptpn13, Ptprn2, Pus7, Pwp2, Tns1, Pygb, Rab11b-ps2,
Rad21l, Rai1, Ripk3, Rnf145, Robo1, Rorc, RP23-145I16.3, Rrp12, Rrp9, Scap, Scfd2, Sdad1, Sdc1, Sec14l5, Setd7, Sgsh, Sh3d19, Six5, Skic3, Slc25a26, Slc25a37, Slc36a1, Slc8a1, Slc9a7, Sms-ps,
Smyd5, Snd1, Sorbs1, Sort1, Spata46, Srcap, Stag3, Stambpl1, Stk10, Ston2, Stx16, Tbc1d2b, Tcaf1, Tcp11l2, Tert, Tmem74b, Tnfrsf14, Tns3, Tob2, Trim44, Trmt61a, Tsr1, Ttc7b, Ubqln2, Ubqln4,
Ung, Uprt, Urb1, Usp31, Vapb, Vcl, Vps13b, Vps13c, Wdr77, Wdr81, Xkr7, Ydjc, Ywhag, Zbed6, Zc3h7b, Zdhhc23, Zfp109, Zfp395, Zfp526, Zfp551, Zfp641, Zfp871, Zscan18, Zxdb

Down-regulated or lower (250):
4930529C04Rik, 9030612E09Rik, 9930111J21Rik2, Acp1, Acp5, Ahsa2, Akirin1, Amd1, Amy1, Anapc15, Ankdd1b, Ankrd45, Ap1s3, Ap4m1, Apod, Aqp7, Arhgef18, Atf7ip2, Atp2b4, Atp4a, Atp6-ps, Atp6v1d, Atrip, AW822252, Baz1a,
Bbln, BC005561, BC025920, Brpf1, Btf3l4, Bzw2, Calb1, Caps2, Ccdc34, Ccdc50-ps, Ccng2, Cd209c, Cd24a, Cd59b, Cdk2ap1, Cenpk, Cfap184, Cfap210, Chpt1, Cimip2a, Cldn19, Col22a1, Commd3, Comt, Copz1,
Cox19, Cox20, Cript, Cryba2, Ctcfl, Cyth2, D130007C19Rik, Dcph1, Dnah7a, Dnajc8, Dock10, Dok5, Dpysl2, Dtymk, Dusp23, Dynlt1b, Eapp, Eif2s2, Eif4a1, Eloc, Ephx4, Erhrt-ps, Fam124a, Fam133b, Fam227a,
Fancl, Fbxl22, Fbxo43, Fbxo44, Fdxr, Fgf21, Fgf9, Fhl3, Fndc5, Foxd2, Foxn4, Galnt17, Galntl6, Gch1, Gins2, GM10038, Gm10134, Gm10297, Gm10563, Gm10643, Gm11942, Gm12689, Gm12693, Gm12792, Gm13092,
Gm13423, Gm13689, Gm14324, Gm14667, Gm15304, Gm15515, Gm15712, Gm15823, Gm16072, Gm17132, GM17555, Gm18451, Gm19087, Gm20379, GM20678, GM20721, Gm20768, Gm21596, GM21750, Gm21972, Gm28551, Gm29216, Gm3755, Gm4034, Gm42715,
Gm43498, Gm43960, Gm4707, Gm4924, Gm5766, Gm6092, Gm6158, Gm7389, Gm8355, Gm9443, Gpn2, Gtf2a2, H2ac8, H2bc4, H3f3a, Hes6, Hoxb1, Hypk, Ift74, Ilkap, Irak1bp1, Kcnab1, Kcnn1, Klhdc7a, Klhl31,
Klkb1, Lca5, Lgi1, Lhx2, Lrif1, Mcc, Miip, Mlip, Mob4, mt-Co2, mt-Nd3, Mt1, Mt2, Mterf4, Mtrnr2l7, Ncan, Nemf, Nfia, Nfyc, Npffr1, Oaz3, Ogfrl1, Onecut2, Orc5, Orc6,
Oscp1, Pax8, Pdzrn4, Pecam1, Phex, Phf5a, Phkg1, Pias4, Plxnb3, Rpa2, Pou1f1, Pp2d1, Psg23, Ptges3, Ptp4a2, Rbx1, Rdh9, Rfc2, Rnf122, Sag, RP23-296K6.1, Rpgrip1, Rpl17-ps9, Rpl28-ps2, Rtraf,
Samtor, Serpinc1, Sh2d1a, Sim2, Slc35b1, Slc39a2, Slitrk2, Slx1b, Smpd2, Snrpa1, Snrpd1, Snrpe, Sox11, Spag6, Spata6, Srd5a1, Srgn, Srsf3-ps, Srsf7, Stox2, Strn3, Sumo1, Taf1d, Tarbp2, Tbata,
Tbpl1, Tbx15, Tcf4, Tdp2, Thg1l, Timm17a, Tmem222, Tmem91, Tra2b, Trim24, Trip4, Tsg101, Tstd1, Tti2, Txndc9, U2af1, Uchl5, Uspl1, Wtap, Yipf5, Yod1, Ythdf2, Zcchc17, Zfp260, Zfp811

Study: GSE138953
